Organism: Homo sapiens
Source: Enrichr library LINCS L1000 Chem Pert Consensus Sigs
Set type: genes differentially expressed after treatment with a drug or compound
Resource: https://maayanlab.cloud/sigcom-lincs/#/Download

Up-regulated or higher (238):
AASS, ACAT1, ADAMTS5, ADCY3, ADH1B, ADK, ADO, AGTPBP1, AKR1B10, AKT3, ALDH1A2, ALDH1A3, ALDH2, ALDH3A1, ALDH3B1, ALDH6A1, ALDH9A1, ANK2, ANKRD27, ANO1, ANXA3, AREG, ARG1, ARHGEF2, ASNS,
ASS1, ATF3, ATF4, ATP6V1D, AXIN1, BAG2, BDNF, BSCL2, C1S, CAMKK2, CAPG, CBS, CCDC68, CCNB1IP1, CDC20, CEACAM8, CEBPA, CEBPB, CEBPG, CES2, CHAC1, CHI3L1, CITED2, CLDN7, CLGN,
CLIC3, COBL, COG5, COL6A2, COPZ1, COX7A2L, CPS1, CREB3L1, CRISP3, CRNN, CSN3, CTH, CXCL12, CXCL2, CXCL3, CXCL5, CYP1B1, DCXR, DDIT3, DEFB1, DNTT, DSP, DUS4L, ECHDC2, ECHDC3,
EHF, EIF1, EIF1AY, ELF5, EREG, ESD, FBXL5, FBXO11, FHIT, FIS1, FKBP11, FLG, FMO1, FMO2, G0S2, GABRP, GADD45B, GALNT12, GATM, GFPT1, GHITM, GNAS, GOLGA3, GPX1, GPX3,
GRB10, GRB14, GREB1, GSE1, HACD1, HAL, HBD, HDDC2, HDLBP, IDO1, IFRD1, IGFBP1, IGLL1, INHBE, INTS6, IRS2, ITM2A, JCHAIN, KCTD14, KDELR3, KLK11, KRCC1, KRT19, KRT7, KRT8,
LAMA3, LARP6, LEPR, LGALS3, LMO4, LTA4H, LTF, LUM, MAL, MAMLD1, MGLL, MKKS, MLPH, MLXIP, MRPS16, MS4A3, MT1E, MT1G, MT1HL1, MT1M, MTHFD2, MTIF2, MUC5AC, MYBL1, MYC,
NEUROD1, NFIB, NKX2-2, NPR3, NR0B1, NR3C1, NUPR1, ODC1, OLFM4, ORC5, PAK1, PBLD, PBX1, PCK1, PCK2, PCNA, PCOLCE2, PDGFRA, PENK, PER2, PHGDH, PHYH, PLAAT3, PLBD1, PNMA8A,
POLR2G, PPM1B, PPP3CB, PRSS3, PSAT1, PTGDS, PTGIS, PYCR1, RARRES1, RBM34, RBP1, REG1A, REPIN1, RIOX2, RNF10, ROR1, RRAGD, RTN3, SCG5, SERPINB2, SERPINE2, SERPING1, SFRP1, SHMT2, SLC38A1,
SLC46A3, SLC4A4, SLC5A6, SLC7A1, SLC7A5, SLPI, SLURP1, SMARCA2, SMARCD3, SNAPC5, SPINT2, STAP2, STC2, STEAP1, STK24, SUCLG1, SULT1C2, TATDN2, TBC1D31, TCFL5, TESC, TFF1, TFF3, TFPI2, TRIB3,
TRIP6, TSPAN5, TST, UGP2, USO1, VPS35, VTCN1, WASHC4, XBP1, XK, XPOT, ZNF22, ZSCAN18

Down-regulated or lower (248):
HEY1, DAB2, TLR2, LIMS1, FASTKD5, S1PR1, JAG1, MSMO1, ID3, CADM1, ALDOC, SLC2A1, FZD5, PFKFB3, MIA, ITGA5, SLC20A1, DHRS2, SLC2A5, CGA, FMO5, MYH11, HS2ST1, AIM2, SCAND1,
CA9, AFP, DCHS1, HCLS1, MFAP2, RNF128, IP6K2, CEACAM5, SLC35D1, RNASE1, PBX3, PPM1D, MSX1, PIR, REEP1, DHCR24, RAPGEF5, CXADR, MLLT11, PLXND1, INSIG2, ADM, TRIM2, HSD17B7, BGN,
ENO2, CX3CR1, FILIP1L, FAM162A, TIMP3, WEE1, TGFBI, SIGLEC15, AQP1, ARHGDIB, SPTSSA, SERPINE1, RHOB, HSPG2, OLFML2B, CD93, GPX2, MAN1A1, ZW10, GRK5, CEMIP2, DPP4, SERINC5, DLX2, SLC2A6,
CYP4B1, AHR, PCP4, ATP1A1, SORBS1, SCD5, CSF1R, DLX5, PLP1, COL18A1, EGLN3, FBXW12, CDKN1A, HOXB2, ISG15, STAB1, ABHD3, GRB7, DDB2, ST6GAL1, KIF20A, NRIP3, PTGS2, THBD, IKZF1,
CRYBG1, HMG20B, DYNC1I1, NRCAM, PIEZO2, LPAR6, ECM1, HAUS2, LRP4, FCGR2A, IER5, NDNF, LYZ, ACKR3, RTN1, ATP8B1, LMO3, HOXD1, AMACR, ST3GAL5, TUBB4B, EYA1, CXCL14, HSPA2, LIMCH1,
HEPH, FLT1, SAT1, TIE1, HIC2, CD74, TGFB1, MAP7, CTSH, TUBB3, SPOCK1, ADGRG6, BAMBI, AEBP1, TXNDC9, PLN, MYLK, ITGAV, MMP2, SCD, FADS2, LAPTM4B, KCNN4, SYNM, AGT,
MTUS1, MARCKSL1, INSIG1, BAX, SLC6A8, SIRT3, FNDC3B, KDR, MCL1, RGS3, MAFB, TBX3, NDRG1, SDC2, PELI1, ZNF512B, CXCL13, TCF7, IGF1R, SGK1, PHLDA2, ZNF160, LAPTM5, WFDC1, ANGPT1,
FARP1, PLCB1, TMEM41B, MERTK, DMD, CEMIP, RGCC, RPS4Y1, CASP10, HMGCS1, AQP3, ARPP19, NTRK2, RGS1, ARHGEF3, KDM3A, CLEC2B, TNFSF10, IER3, VWF, ZNF611, FDPS, FZD6, NPAS2, SMC1A,
COL4A1, TNIK, ASPH, RIPK4, RHOC, AGTR1, BTG3, STOM, NEDD9, ITGB4, CHST1, CAMK2N1, WWTR1, PON2, RRAS2, PGGHG, NID1, LAMA4, TNC, TOX3, MYBPC1, HSPA6, FN1, CFI, OSBPL10,
HPGD, A2M, NAP1L4, NETO2, SC5D, ANOS1, SWAP70, ZMYND8, F2RL1, NEFH, C1QB, EFNA1, SHB, FCGBP, FSCN1, CDH5, IL13RA2, TBC1D9, PRAME, ZNF432, SERPINA1, C1QTNF3, CCN2

Set: SB-505124
